# IFNA16

Organism: Homo sapiens
Source: Harmonizome dataset LINCS L1000 CMAP CRISPR Knockout Consensus Signatures
Set type: gene perturbation
Association: gene-gene associations by differential expression of gene A following perturbation of gene B
Measurement: gene expression by L1000 assay

interferon, alpha 16.  (NCBI Entrez Gene Database, 3449)

Increased expression (250):
ADO, LTF, SIRT3, CEMIP, POSTN, KCNJ16, ALDH2, PADI2, CHI3L1, TSPAN8, AGT, PDZK1IP1, INHBB, FABP7, EGR2, TMEM158, AOC1, CHI3L2, RUBCNL, ETFB, LEFTY1, MARCKSL1, OLFM4, IGFBP4, THBS2,
STEAP1, DHCR24, AREG, SPINK4, TST, ALB, PDE4A, TCTA, CLCA1, DIPK1A, FOXG1, PLAAT4, PHLDA1, SORD, FGG, NRN1, LGALS4, RNASE6, PLK1, SLC5A6, ARSL, SLC4A4, S100A10, DPYSL3, RNF128,
NKX3-1, DUOX2, GSPT2, LCN2, TAX1BP3, DHRS3, LPAR6, TMEM176A, CSGALNACT1, ZBTB18, FA2H, CDH1, TMPRSS2, CMPK1, ADORA2B, CAMK2N1, EIF5A, MMP7, PRKCA, CRK, RGS10, ARID4A, FABP1, ELOVL5, CCK,
ANXA11, TRIB2, ADSL, NELL2, PMEPA1, JCHAIN, TADA2A, TGFBI, NLRP2, CDC20, ZDHHC4, DNTT, MXRA7, BEX1, RNASET2, AURKB, SOX11, CCNB1, FBXO11, SRD5A1, HLA-DQA1, SLC67A1, LEF1, DEFB1, SELL,
SLC6A8, SPOCK2, GPR183, AMD1, EIF3F, IKZF1, COL1A2, OXA1L, APOBEC3G, RBM3, VSNL1, EHHADH, SCNN1A, MPST, FGA, BGN, POLR2L, TNFSF10, GNLY, SPARC, SLC2A3, GPA33, GNG7, STAT4, RLN1,
KRT19, RORA, HEPH, XYLT1, INHBA, SIGIRR, NOX1, PTPRE, RAMP1, CCL4, DCXR, TGM2, MRPL23, TAF10, BCL11B, YWHAH, HMMR, EEF1A2, NEK2, IKBKE, COL11A1, QPCT, PHB2, ATP10B, SLC6A14,
TRIM68, VAMP5, F3, PCCB, PACSIN3, LY96, VCAN, LAPTM5, NR1H2, NDN, ASPN, PLAAT3, METRN, FOXM1, POLR2I, RIMS3, ELAVL4, NUDT11, HMGCS1, ABHD11, LRRC15, SPATA20, BIN1, CEACAM5, RRM1,
AEBP1, SPON2, GSTT1, VWA1, GABRP, CHP1, MMD, H1-0, GFAP, UCHL1, RGCC, FXYD2, SCD, NID2, ACP3, SPINK1, LRRN3, GAL, S100A12, PPFIBP2, GNG4, APOBEC3B, GPR65, TESC, PLK2,
PLEKHB1, LYN, LCK, PEBP1, MXRA5, ARG2, PTPN22, JOSD1, ARHGDIB, GLDC, SFRP4, TOMM20, PDIA3, CEACAM6, PPDPF, ATP10A, NTS, CNN2, SNX7, GYPC, REG1A, RPS4Y1, PDE9A, SULT1B1, DHCR7,
AP2A2, NDUFV2, MMP12, AZGP1, LY6D, ST14, DKK3, YWHAE, EIF1AY, IL32, TMEM255A, SCN3A, DPYSL4, FPR1, BAX, GPR18, CCL20, CASP10, ATP5F1D, LSM5, RNF130, CEACAM7, UBE2S, NCOA4, CLEC11A

Decreased expression (250):
IFI27, CLU, MAP7, SSBP2, FABP4, TPBG, AKR1C3, COL4A5, WDR7, MNAT1, MEIS1, HSPB1, MECOM, CCL19, AKR1C2, IRS1, BST2, IFI6, CXCL10, CD36, SRGN, SCUBE2, TSPAN12, ESR1, SIK1,
CXCL9, AKR1C1, XPO7, CLIC2, ATP2B1, PDGFRL, STXBP2, TENT5A, FBN2, NOTCH2NLA, DMXL2, ANKS1A, ADIRF, EGR1, SLC75A1, ADCY9, H2BC5, TEX10, FNDC3B, MIR22HG, LYZ, MATN2, HSPA4L, CXCL11, RNPS1,
SPART, SLIT2, CSTA, PERP, RND3, S100A8, CAV1, SERPINB8, ADAMTS1, PDGFC, NR2F2, TSPAN13, ARHGAP29, TBC1D9, NAV3, DST, PLAT, IFI44L, ATF3, COL15A1, UPK1B, CTSC, SELENOP, ADGRG6, KANK1,
VPS13B, HSPB8, NEAT1, FLRT2, CSRP3, TCIM, BASP1, TNNT1, MMP9, IFI44, LAMA5, CLGN, DPT, H2BC12, S100A9, PNN, CAV2, TFPI, CCNG2, NCALD, PEG10, ANXA1, PCK1, SLITRK5, PBX1,
CDKN2C, NUDT9, WLS, FRY, PPL, SGCE, DNAJA3, ABCA3, MX1, C7, CMAHP, MPDZ, SEMA3F, DHRS2, ADARB1, PLEK, S100P, PDE2A, TAP1, PRSS21, ADGRL2, ROBO1, CTSA, MYOF, NR3C1,
FOXD1, REV1, SYNE1, DCLK1, NOTCH2, AMOTL2, PCOLCE2, TASOR2, SPARCL1, LAMA2, LYST, IFIT1, SRPK1, AHNAK, TRPS1, SLC39A8, SLC39A6, TENM3, PDGFD, PLIN1, H2BC9, DLG1, GBE1, HS2ST1, CDYL,
PALMD, DMTF1, OGT, HERC5, KYNU, AQP3, ZNF516, FOXF1, CHN1, PROCR, CUL4A, AMPD2, FZD6, PHTF2, BTG1, ENPP1, DMD, BBX, ASPH, UBE2H, DIO2, FAM13A, ELANE, PAPSS2, TBC1D8,
REV3L, PLPP3, AZU1, SFN, TBC1D2B, BLTP1, TLE1, STK3, CASP2, XK, TGFBR3, SETBP1, CFD, PTPN3, CRABP2, COL2A1, KLF5, WDFY3, TMEM100, ACKR1, BMP6, FAM193A, AMIGO2, PCGF2, CFH,
CYP26B1, SCGB1D2, UCP2, ACKR3, KAT2B, UBR4, ARHGEF10, TNS3, SELE, NUP153, SETD5, BDH2, DES, ZNF185, CSRP2, VPS13A, CEP350, ADIPOQ, KLC1, FAM13B, SPRY4, ERLIN1, TOX3, OSR2, DUSP5,
KANK2, RAF1, DNAJC12, TBX3, MX2, TTC28, GUCY1B1, SAP30, LUC7L3, CXCL13, REEP1, AKAP8, PIEZO2, PRKD2, ERG, COL4A6, CXCL2, EMX2, TXNIP, ZCCHC2, HMOX1, NBEA, PTPN13, ADGRF5, HIVEP1

Link: https://ncbi.nlm.nih.gov/gene/3449
